Increased resistance to drug in THP-1, Dinaciclib 10.0 nM
Homo sapiens, BioGRID ORCS

KO of the hit gene results in increased proliferation in the presence of the CDK9 inhibitor Dinaciclib

Cells: THP-1 (Monocytic Leukemia Cell Line)
Setup: Drug Exposure, 21 Days, Dinaciclib 10.0 nM
Phenotype: response to chemicals
Library: Brunello (human) (CRISPRn, knockout, Cas9)
Format: Pool, positive selection
Genes scored: 20106
Analysis: MaGeCK
Hit criterion: Score.2 (p-Value) < 0.1 AND Score.4 (sgRNA number) > 3.0
Study: Vervoort SJ (2021), PMID 34004147

Hits (465):
PFKP INTS6 RCE1 SLC2A1 INTS12 TMED2 HK2 HSPA8 GPI STAT2 ZNF592 SPOP P3H1 IFNAR1 UBXN7 TYK2 KEAP1 IFNAR2 SLC7A5 SEC63 KIDINS220 XPR1 ATL2 ADRM1 INTS5
PRPF19 TMED10 VDAC1 DOHH PDHB STIP1 ATP2B1 PA2G4 PDHA1 ARID2 MFSD2A MCCC2 HMGB1 FASN GTF2H5 SP100 ACLY SCMH1 CDIN1 PITRM1 COL9A2 E2F1 RLF CFC1B FOXJ3
HELZ2 KCNQ4 PARP9 FOXP1 MED13L ATP1B3 WDR43 RHOA DACH1 C1QTNF9B PHF6 PSPC1 AHCYL1 AAK1 INTS8 FAM193A SMARCAD1 UBA5 NECAB1 TRIR CHD7 DPF2 CCDC137 CAPZA1 HNRNPU
PSMD1 SEPHS1 MGAT1 LPL USO1 SP1 PLXNB3 ATP5MJ CAB39 WDR44 ZNF684 COP1 DDI2 RPS6KB1 IRF9 VAPA GTF3C6 PARP14 FKBPL FIBP PSMD3 UBE2G2 GTF3C1 SMG7 CD3D
PIK3CD HIKESHI MCM3 SP3 ARPC4 METAP1 RPUSD2 RPS6KA3 UBE3B PTBP1 TENT4B TSC22D2 ZC3H15 MMD PINX1 PBRM1 P2RY10 PEX13 MYSM1 MAPK6 HSFY2 PTPRF XYLT1 SGSM3 PDE7A
BTN2A1 FPR3 STAU1 FKBP7 DOCK5 SERTM1 CALR3 ZNF660 IL27RA CSNK1A1L PLPBP CCDC33 ABHD11 ETS2 EXOC3L2 EDN2 SSR1 POLD3 ZFAND3 TGM7 CNBP TMEM138 ZCCHC8 TOP2B MPC1
TBL3 LYZL1 SLC25A32 SLC25A47 CFAP144 CST3 TMCC3 FAM151B MTIF3 PHPT1 PCYT2 AIP BTBD18 ARPC2 IMPDH2 UBE2D3 LCOR UXS1 RP1 SERPINA10 SLX4 EIF4EBP2 LDLR ECPAS EIF3A
ZNF622 CNTN4 CITED4 SEC14L1 DDX60 PHLPP1 DEFA3 RIPPLY2 MON2 KMT2C PGGT1B SIN3B CCDC134 GTF2F1 SLITRK3 RAD54L2 NUBPL SAA2-SAA4 CELF3 CUL4B TMEM207 NUDCD2 GRK2 MTFMT METTL4
CD37 TMEM242 TMEM243 GPHRA POC5 SMARCC2 GLA ANKRD17 ZEB2 TMEM18 DPY30 OTOS GPD2 ZNF248 HNRNPA1 CBX8 ZMYM3 KDSR KIAA1217 RAB22A COA7 CRYZ PITPNC1 LTV1 MAPKAP1
ZBTB41 KIF18B RBFOX1 DTX2 SPEM2 CCM2 UFM1 METTL18 SP9 QRICH1 BECN1 REXO1 TBK1 OR2H2 CAPN11 C6orf62 SGMS1 RPUSD3 GOLGA6L4 ATP6V0A2 TRIM28 GJB6 FAM151A TMEM70 TAF1D
ZNF576 GET4 DRC5 DDRGK1 TRIM61 WBP1L UCK2 YJU2 CCDC117 FGD1 IQGAP3 BAK1 SHC2 FIS1 PDLIM7 KRTAP24-1 NHLRC2 BNIP3L HERC1 SPIDR SREBF1 MSR1 LRBA FOXO6 THRSP
FERRY3 ASH1L RELL1 LARP1 POLR3D UGP2 CAPNS1 WNT6 SNX27 NFATC2IP CPA2 CMSS1 SHMT2 PXDNL ZNF827 NRP1 CARNS1 YME1L1 U2AF1L4 TAFA5 KCNK3 HNRNPA3 LCT ARMC6 INIP
LRRC25 GTF2H1 ZMIZ1 CDK7 RIOX1 CAMTA1 RBIS CFAP90 TBCK CABLES2 MKX UBQLNL DUS1L SSR4 ZNF691 ADAMTS19 SLC68A1 LCE3D TXNDC17 VCAM1 HUS1 C12orf76 RBM33 TDRD3 ATP9B
RPUSD1 IP6K1 SPATC1 UQCC4 KIF13B ZCCHC7 OR4S2 ELOVL1 PAXIP1 TGM2 F8A3 ACSL4 TRIM67-AS1 USP21 NSUN2 AMER2 CELA3A CD36 DOK2 FOXE1 NCOA2 NOS2 TBCB PTPRN HMGB2
OR8B3 NPVF TP53INP1 PCMTD1 VWA2 FLT1 WDR73 ENAM PBXIP1 NCOA6 COL4A3 DPH5 ACTR5 RAD52 NUP210L OXR1 SERP2 OR6N1 ZNF566 OR56B4 ZZZ3 PABPC4 NEU4 NUTM2A INTS6L
LIF H2BC13 MAP2K2 AMER3 RETSAT RRP12 MICU2 NCLN MDH2 ZNF689 TM9SF2 CUEDC2 ZUP1 SUV39H2 IRGC GTF3C2 CRKL SGCD ZNF407 OR10A5 SMIM19 SOHLH2 FCGRT NAA38 RIMKLA
ENPP2 IRAK2 AKR1E2 RCN2 KRTAP11-1 NWD2 SPP2 PPIL4 RHOBTB1 SSC5D ZGRF1 FXYD7 IGBP1 MPV17L PNLIP IDE GBF1 SMOX CCDC160 SORBS1 IMPG1 MEP1A OR6C68 CMIP MT4
DNAL4 ZNF766 SLC30A10 INO80C GPR179 STARD3NL NEDD4L ZNF14 SH2D2A FYB1 EOMES PSMD5 FBXL15 CLPP DCX B3GALT2 C11orf16 STARD13 CHD3 FAM209B TFEB LANCL1 PHF21A UBN2 VIRMA
BRI3BP SUCLG2 USP51 SPEF1 PLSCR1 GDPGP1 SATB2 IREB2 H4C8 RAB40A FDFT1 EDEM3 JADE3 FOXI1 SCRIB
